Silenced gene: ADGRE5
Species: Homo sapiens
Database: CM4AI KOLF21J CRISPRi Gene Perturbation Atlas, Harmonizome

Up-regulated genes (195):
FAM180B IMPG1 AKR1C2 CA5A KCNA2 DSG1 EBI3 RASL10A PTGER2 LCN12 PGAM2 GAL3ST2 MEOX2 GJB3 BLK ZBTB1 CFB PCDHA10 NAA11 CFAP157 TTC39B DPH2 KCNK2 CALHM6 LOXHD1
DNAJC27 HAPLN2 PTPRH TDRD6 HCRT MMP3 SERPINA10 BLOC1S3 VEGFD CACNA1I PLEKHG7 CFP REV3L KLHL10 NDP C2CD2L CHRM4 ELOA2 LOC124902436 STAB2 DUSP13B ZNF319 SPOCK2 LOC124903233 LYLDT1
DDX46 WFDC6 RASSF10 TIE1 FGF7 LY6G5C LOC114841035 CLDN16 SETX GRAP2 PDK4 TASP1 BIN2 NXPH3 HHATL OOSP1 TRIM42 PRICKLE4 ERAP2 HEY1 SPATA45 FAM167B AMHR2 ATG14 CIRSR
FNDC9 TUBA3E TIGD7 TSPAN2 CYP2C18 RORC SLC22A6 PCDHGA3 PLGLB1 PRAM1 ELF4 YIPF6 PSMG1 PMP2 FAM151A FCGR1A ODAD1 PCDHAC1 LYNX1 MDH1B HIGD1C RIBC2 MCRIP2 MYBPC1 C1GALT1C1
ELFN2 PANO1 ADGRG1 C8orf90 OR2D2 TWIST1 TTPA MMP12 NPAP1 BFSP2 PKD2L1 ALDH3A1 CHRDL2 HILPDA RSBN1L P2RX2 EMILIN3 THEM5 PTGER1 KCNMB3 INTS1 RBM48 LTB4R SLC6A3 UPK3B
MGP RNASE6 CABP4 PSMB9 SLC2A7 RIBC1 KHDC3L GJA3 MMP20 BNIPL FAM229A KLK12 CIMIP7 ZMYND12 ANO8 TTC7B WDR87 CTAGE4 SMIM23 CTRB1 CHAD OR6P1 KRT222 REN PDCD1LG2
NFE2 PXMP4 RIIAD1 LPA ALDH3B1 NPB YY2 ULBP1 ESPNL SEMG1 P2RY2 CPNE9 KCNMB4 KCNJ8 GBA3 SEC14L1 TUBA4B RASL11A FBLN7 LIPH ANXA2R SLC49A3 TAF7L ASAH2 ACSL5
H3C3 KCNE2 FUT3 SPATA9 STC1 OR2B6 TMPRSS15 TMPRSS11F CD22 TM4SF20 LCP2 PON1 VSTM1 MNX1 SCAND1 ZCWPW1 LEMD3 PCDHA7 OC90 APBB1IP
